Organism: Mus musculus
Source: Enrichr library RummaGEO DrugPerturbations 2025
Set type: genes differentially expressed after treatment with a drug or compound
Resource: https://rummageo.com/

Up-regulated or higher (32):
Casq1, Cacng4, Lnp1, Rap1b, Ltbp1, Manba, Pygl, Adamts18, Hebp2, Ppp2r2b, Hpgd, Sec14l5, Mgarp, Ndrg4, Sipa1l3, Sema6d, Sptbn2, Tmprss5, Drd4, Tmtc1, Mpo, Dapl1, Gfra1, Sema3a, Dgkb,
Ncf4, Mmp8, Gpx1, Aggf1, Cabp5, Insr, Rxra

Down-regulated or lower (10):
- Clk4 (CDC like kinase 4)
- Dusp4 (dual specificity phosphatase 4)
- Grm7 (glutamate receptor, metabotropic 7)
- Hnrnpdl (heterogeneous nuclear ribonucleoprotein D-like)
- Optn (optineurin)
- P2rx7 (purinergic receptor P2X, ligand-gated ion channel, 7)
- Rpl34 (ribosomal protein L34)
- Slc25a36 (solute carrier family 25, member 36)
- Spata7 (spermatogenesis associated 7)
- Wsb1 (WD repeat and SOCS box-containing 1)

Set: GSE95688 7 V 0 GLUTATHIONE MOUSE
Study: GSE95688
